Organism: Homo sapiens
Source: Harmonizome dataset Tahoe Therapeutics Tahoe 100M Perturbation Atlas
Set type: drug perturbation
Association: gene-drug perturbation associations by differential expression of gene following drug perturbation
Measurement: gene expression by RNA-seq

Increased expression (100):
IGF2, PTPRD, LGR5, MEIS2, SYT1, ITPRID2, TPST1, DST, PSD3, PLPP1, SOS1, NCAM2, CDH10, PTEN, SIK2, NFAT5, PDE3A, KLHL13, AKAP12, STAT3, TENT5A, CD55, TLE4, ZBTB20, ADGRB3,
MYCN, TRIO, HAS2, PHF3, LINGO2, RALYL, MAP3K1, PCDH7, ADGRG6, PTPRK, GLCCI1, MAGI2, GAPDH, RUNX1, VPS13B, IFI16, ZFC3H1, FMN1, LRBA, LONRF2, RUNX1T1, MAN1A1, NRP1, CDC27, RBMS1,
GNG2, STC1, BNIP3L, ARHGAP9, PLAT, DISP1, ZNF292, ANKS1B, LIMS1, ADAR, HAND2, TCF7L2, PANK3, SCN9A, PEAK1, NRIP1, DIAPH2, ETNK1, PCDH15, ADGRL2, RAB30, SLITRK6, CACNA2D1, ARID5B, PCBP3,
PLCB1, PHLDA1, TANC1, ASPM, GIGYF2, ITPR2, AHCTF1, BPTF, PUM2, KIAA1217, PELI1, ANKRD17, ADAMTS9, NKTR, MICU1, HIF1A, MTREX, AEBP2, RTN4, NPEPPS, SECISBP2L, RAD51B, OCIAD1, FER, PACS1

Decreased expression (100):
PTMA, NALF1, VCL, HSP90AA1, NRG1, VIM, EXT1, HSP90B1, FTL, RPL35A, RPL23, RPL38, ACTG1, RPL19, RPL37A, RPL34, RPS6, RBMS3, HSPA5, TMSB10, TIMP3, BMPR2, NDRG1, TPM1, KPNB1,
RPLP1, LSAMP, YWHAB, WSB1, TPT1, LUC7L3, RPL32, CEMIP, LMNA, CCND1, HNRNPH1, HELZ, DTNA, RPS24, RPL28, EGFR, RPS19, RPS3, FAM13A, THSD4, CUX1, PDLIM5, DDIT4, PRKDC, NPAS2,
LPIN1, ANXA2, KCNQ5, ZFAND3, IL1RAPL1, HDLBP, RPS21, PRPF40A, RBPJ, RSRC2, MAML2, KDM3A, CDH13, RPL26, ACBD3, P4HB, TPM4, QKI, ARID4B, KLHL5, SLMAP, NAP1L1, SQSTM1, EIF5B, EFNA5,
CRABP2, RPS8, HNRNPA1, MORF4L1, PKM, HILPDA, NPAS3, POTEF, INTS6, SEPTIN9, GARS1, UBA6, EGR1, IER3, RPL36, SEC31A, HNRNPA2B1, ASH1L, B3GALT1, EIF3A, NES, RPS23, XRCC5, HIP1, NCOR1

Gene set: Brimonidine_CHP-212
Brimonidine perturbation in CHP-212 cell line (Tahoe Therapeutics)
